Organism: Mus musculus
Source: Enrichr library RNA-Seq Disease Gene and Drug Signatures from GEO
Set type: genes differentially expressed between conditions of a GEO RNA-seq study
Resource: http://www.ncbi.nlm.nih.gov/geo/

Up-regulated or higher (493):
Slc4a4, Vcp, Prickle2, Csrp1, Spock3, Tcf4, Sfi1, Picalm, Zfp365, Rims1, Rock2, Fnbp1l, Cdk16, Adgrl1, Arhgap21, Diras2, Ptprt, Nrsn1, Scamp5, Hnrnpa3, Ano3, Caln1, Tenm2, Fam81a, Hs3st4,
Ccn3, Brsk1, Camk2b, Cacna2d1, Jcad, Cap1, Cplx2, Foxp1, Pdpk1, Ntng2, Ptprd, Creg2, Kif5c, Dmxl2, Map4, Trim37, Ralgapa1, Zfp704, Phf24, Pip5k1c, Opcml, Adam22, Ptk2b, Dock9, Cck,
Cbx5, Ppp3r1, Myo9a, Gria2, Slc17a7, Prrc2c, Plekha6, Kalrn, Trip12, Gabbr2, B3gat1, Pgm2l1, Smg5, Hnrnpdl, Dusp3, Satb1, Adcy1, Nrgn, Ttll7, Bltp1, Srgap2, Cadps2, Scrn1, Ptms, Apc,
Negr1, Tacc1, Dlgap3, Pclo, Atp2b1, mt-Nd5, Plch2, Ptma, Zbtb18, Itpr1, Plekhb1, Mtrnr2l7, Nsmf, Scn2a, Dennd5a, Hivep2, Dgkb, Trank1, Sh3gl2, Cplx1, Robo2, Srsf5, Anks1b, Phldb1, Bzw1,
Rpl31, Hpcal4, Nfix, Gm29216, Nat8l, Adora1, Nav2, Arpp19, Pbx1, Rtn4, Dtx3, Hpca, Mycbp2, Rbm5, Syt1, Arhgef12, Zbtb20, Cdc42bpa, Slc20a1, Sorcs2, Purb, Strbp, Basp1, Tppp, Ube2r2,
Apba1, Pcp4, Ogt, Etnk1, Gnb1, Olfm1, Luc7l2, Adap1, Slc38a6, Tgfa, Snca, Eml5, Slc38a1, Gprc5b, Snn, Nedd4l, Nsd1, AI593442, Hsp90aa1, Ncald, Csde1, Grik3, Rsrp1, Nucks1, Skil,
Oga, Tenm3, Golga4, Myo5a, Cep170b, Pisd-ps1, Chd3, Efhd2, Wnk1, Chgb, Srcin1, Nav1, Ash1l, Aatk, Kcnj9, Ivns1abp, Camkk2, Git1, Hspa9, Pkp4, Srcap, Ogdh, Hnrnpl, Syngap1, Cyfip2,
Gpr162, Atf7ip, Trf, Scn4b, Hnrnpa1, Huwe1, Lmo3, Oxct1, Pi4ka, Rap1gds1, Megf9, Psd3, Tubb4a, Mapk8, Ppp1r9b, Dnajc7, Dlgap1, Hk1, Tmem151a, Pde1a, Chd4, Oxr1, Chga, Gm15500, Pnma8c,
Plxnd1, Camk4, Islr2, Rrp1, Map4k4, Nckap1, Stmn4, Ccn2, Nrcam, Calm2, Srrm2, Mpped1, Hmgb1, Plp1, Dock3, Neto2, Herc1, Rph3a, Gas7, Tmod2, Ttl, Ahcyl1, Dbndd2, Cadm3, Cnp,
Mllt11, Reln, Calb1, Zeb2, Spon1, Slc4a8, Rtn3, Rgs9, Iqsec2, Nfasc, Rasgrp1, Pitpna, Usp48, Gria3, AC149090, Inka2, Nfe2l1, Ndrg1, Bcl11b, Snhg11, Stmn1, Map1a, Rnf112, Ntm, Prkce,
Slc1a2, Taok1, Pld3, Sptbn2, Syn1, Kpnb1, Plcb1, Mllt6, Slc6a17, Eif4a2, Scube1, Psip1, Camk2n1, Rbm39, Fez1, Acvr1c, Rasgef1a, Slc24a2, Tlk1, Ppfia3, Ywhah, Pcdhga8, Serinc1, Lgi3, Nptxr,
Ubr3, Nbea, Mobp, Fth1, Arfgef1, Ppp1ca, Celf3, Golgb1, Cnot1, Atp2b2, Syt11, Hnrnpk, Rpl9, Tmem278, Gpcpd1, Syndig1l, Aplp2, Kcnab1, Fam219a, Kctd17, Scg2, Gabrg2, Prkca, Pja2, Ctsb,
Klhl2, Kcna6, Pfkp, Enpp5, Nopchap1, Fam171b, Tpt1, D430041D05Rik, Mapt, Plekha5, Serpini1, Kmt2e, Ywhaz, Chd8, Stmn2, Pcdh9, Hnrnpa2b1, Cltc, Lrp1b, Klf13, Hrk, Strn, Fnbp1, Rasgrp2, Igfbp5,
Tbc1d8, Tmem151b, Elmod1, Pitpnm3, Sv2b, Bcas1, Stum, Tbr1, Snrpn, Abi2, Macf1, Rgs5, Smg1, Ppp3ca, Kcnj10, Rapgef4, Gabarapl1, Rragd, Chd9, Sv2a, Kidins220, Tuba4a, Matr3, Cnr1, Acap2,
Pak1, Ttc9b, Serinc5, Gpm6b, Anp32a, Ppm1e, Cabp1, Chn1, Cadm2, Myh10, Nrdc, Tspoap1, Agtpbp1, Aak1, Cdkl5, Akap9, Etl4, Osbpl1a, St8sia3, Hnrnpu, Dynll2, Xylt1, Sncb, Pcsk2, Rnf150,
Sptan1, Kcna2, Lhfpl4, Kcnh7, Eif4g3, mt-Cytb, Scn1b, Akap11, Mag, Qdpr, Atrx, Smarcc2, Tmem72, Ccdc88c, Foxo1, Iqgap2, Atf6, Efnb3, Fam163b, Erbin, Ilrun, Rab3c, Spop, Cntn2, Chd5,
Grin2b, Eps15, Arhgap23, Rasd2, Tubb5, Hnrnpul2, Sptbn1, Syngr1, Kcnb1, Parp6, H3f3b, Snrnp70, Gnao1, Map2, Snap25, Hsph1, mt-Nd4, Rab6b, Fbxw7, Smim13, Syt13, Rgs4, Thsd7a, Atn1, Insyn1,
Slc6a6, Stx1a, mt-Co1, Frrs1l, Ddx3x, Tnik, Tuba1a, Gsg1l, Gprin1, Napb, Mical2, Med13, Pls3, Canx, Golga7b, Grk3, Slk, Leng8, Celf1, Mgat5, Lynx1, Rmnd5a, Cenpb, Kif1b, Calm1,
Dlx1, Ppp1r9a, Pafah1b1, Trim44, Add1, Gm28438, Pde10a, Ctnnd2, Vamp2, Nptx1, Sf3b1, Gap43, Ckap5, Shank1, Lingo1, Igsf21, Cacnb3, Gls, Lars2, Scd2, Atp8a1, Fam168a, mt-Nd1, Nmt2, Fus,
Map1b, Scn8a, Gsk3b, Cacna1i, Son, Nrxn1, Mbp, Ddr1, Arpp21, Rap1gap2, Nucleolin, Rasgef1b, Ndrg3, Unc13a, Zfp106, Pex5l, Atp11b, Ank2

Down-regulated or lower (498):
Ttbk1 Enpp2 Ajm1 Tac1 Ap2b1 Clstn1 Dbn1 Slc25a5 Fam20c Otof Rps15 Gad1 Dbp Lzts3 Ptprn Rgs8 Bcan Pde8b Tef Rasl10b Rpl13 Caskin1 Cox4i1 Trio Rpl32
Fosl2 Castor2 Fkbp1a Eno2 Atp5f1a Grb10 Sirpa Dpy19l3 Gnb5 Wdfy3 Cox5b Atp5f1b Fau Sesn3 Zcchc18 Wdr6 Trrap Sipa1l1 Agap2 Nisch Vgf Dlg3 Uqcrc1 Ttyh3 C1qtnf4
Shank2 Syn2 Klhl34 Tbc1d9b Fam120a Tmem158 Ctnnb1 Ndufs7 Cds2 Strip2 Ngef Adcy3 Clstn3 Shank3 Pgam1 Uba52 Lingo3 Pdxk Eef1a2 Tro Pcbp1 Nefm Prkacb Aldoa Camkv
Aldoc Filip1 Robo1 Pfkl Arf3 Ddn Ago2 Ppp1r2 Selenow Gng7 Dpysl2 Foxp2 Ctxn1 Cnksr2 Dlgap4 Cdh2 Rpl29 Acly Rps29 Cnnm1 Pja1 Cst3 Cbx6 Ergic1 Snap91
Myl12b Pcsk1n Gm45234 Oaz1 Mapre2 Plpp3 Osbpl8 Peg10 Fbxl16 Fkbp8 Rap1gap Chrm4 Rgl1 Pcdh10 Lonrf2 Slc25a25 Rplp1 Cs Sptbn4 Ptprn2 Pdyn Mgrn1 Ntrk2 Atp1b1 Mt3
Sgsm1 Begain Snx3 Prkcz Prkcd Hrh3 Prrc2a Zic1 Gda Isyna1 Tiam1 Slc6a1 Arf4 Arel1 Sec14l1 Nrsn2 Cbarp Sh3bp1 Galnt16 Maged1 Agpat3 Gaa Tshz1 Myo16 Cracdl
Rpsa Ubald1 Dync1h1 Ttr Uhmk1 Ppp2r5b Spock2 Pea15a Mrtfa Caly Rab11b Sf1 Rpl15 Ubqln2 Pdzd2 Ina Ly6h Nedd4 Ldhb Gpam Phactr1 Hbb-bs Nsg2 Abat Kmt2d
Kazn Ache Chchd10 Gnal Hap1 Necab2 App Btbd2 Zdbf2 Adra2c Rps19 Aplp1 Lmo4 Adgrb1 Ubr4 Htr1b mt-Atp6 Ptgds Tsc22d1 Pygb Calm3 Pde2a Rogdi Ehmt2 Rere
S1pr1 Rps8 Gad2 Abhd17a Ints1 Nr4a3 Fras1 Otub1 Mapk8ip2 Eno1 Ids Wasf1 Phyhip Timp2 Tspan7 Snph Egr1 Thra Lrrc17 Dctn1 Pcdhgc3 Slc32a1 Rnf187 Cdh22 Meis2
Zfhx2 Emc10 mt-Nd2 Aco2 Slc12a5 Ncoa2 Icam5 Prkar2b Ip6k1 Rgs14 Rasgrf1 Calr Arhgap33 Peg3 Klc1 Arf1 Rps9 Ap2a1 Cpne6 Tenm4 Dnm1 Heatr5b Apoe Gm15427 Mtor
Arhgap32 Rps12-ps3 Faim2 Ppp1r1b Tmsb4x Col6a4 Nsg1 Fam120b Mbnl2 Sh2d5 Mtch1 Tspan3 Gpr83 Rps2 Mast3 Ets2 Rnf44 Lrp1 Rtl8b Rps17 Tbc1d16 Ptpn5 Rac1 Clu Rbfox2
Gucy1a1 Atp6v0a1 Tprg1l Ncs1 Pnck Akr1a1 Map2k1 Sez6 Lamp5 Atp1a1 Atp5mc1 Actb Glud1 Chn2 Ubb Gpi1 Ckmt1 Eif3f Bcr Irs2 Crtc1 Dusp8 Disp2 Rpl7a Ddx5
Adcyap1r1 Lratd1 Grina Rpl6 Dpp6 Nol6 Baiap3 Pebp1 Jph3 Rps21 Gnas Itm2c Ssbp4 Camta1 Celf4 Grid1 Chst2 Fgfr1 Lrrc10b Pkm Etv5 C2cd2l Crym Doc2b Sorl1
Plppr2 Rpl8 Uba52rt Dlg4 Ppp2r1a Ckb Ap3d1 Ecel1 Mctp1 Gpr88 Slc1a3 Clip4 Baiap2 Jund Rab3a Tcaf1 Hlf Nap1l5 Eef1a1 Rbck1 Atp2b4 Ttyh1 Comt Ywhag Vstm2l
Gpr26 Grik5 Celf5 Shisa7 Mcf2l Plekhb2 Slc39a3 Srebf2 Pnma8b Rpl41 Pianp Dzank1 Tmem132a Per2 Cox8a Prpf19 Elmo1 Atp9a Mdh2 Ankrd63 Ndrg2 Hba-a2 Cct2 Lrrtm3 Atp6v0c
Rpl37rt Galnt2 Zcchc14 Slc2a13 Cox6a1 Penk Arhgdia Tuba1b Rps10 Plec Mest Hspa8 Cry2 Ntn1 Vat1l Atcay Tln2 Fat1 Atp1a2 Prkar1a Glul Ski Fbxo10 Rasgrf2 Plxna1
Gpr6 Bhlhe41 Atp13a2 Hspa5 Camk2a Dlk1 Col6a1 Hbb-bt Cyp46a1 Tmem255a Cx3cl1 Ppp2r5d Got1 Itm2b Cpne5 Cpt1c Lzts1 Eef2 Btbd3 Rps6ka2 Slc2a1 Sox1 Sik3 Tpi1 Rpl26
Adar Fam107a Atp1a3 Camkk1 Mif Rtn1 Ass1 Slc25a3 Pou3f4 Tmem130 Cacna2d2 Wfs1 Abhd8 Foxg1 Ndrg4 Rnf157 Impact Mt1 Jph4 Cops7a Lrrc4b Gfra1 Sfpq Arhgef17 Usp20
Pcdh8 Scamp1 Rab43 Prrc2b AC152063 Wipf3 Sparcl1 Srf Ahi1 Per1 Sowaha Pitpnm2 Jakmip1 mt-Nd3 Kmt2a Hba-a1 Nr4a1 Plppr4 Rps26 Tle4 Abr Ripor2 Rps16 Smarca2 Pde4dip
Kctd1 Cpe Gapdh Cnih2 Psap Pgrmc1 Sptb Lypd1 Ccdc92 Ptov1 Wbp2 Pptc7 Egr4 Slc4a3 Magee1 Slc22a17 Cxcl14 Rbfox1 Rhobtb2 Erdr1x Arpc1a Pgam1-ps2 mt-Co2

Gene list: Cocaine Nucleus accumbens 20 mg- kg GSE42805
Study: GSE42805
